Organism: Homo sapiens
Source: Harmonizome dataset LINCS L1000 CMAP CRISPR Knockout Consensus Signatures
Set type: gene perturbation
Association: gene-gene associations by differential expression of gene A following perturbation of gene B
Measurement: gene expression by L1000 assay

Increased expression (250):
CHP1, ADI1, MEF2C, RGS4, DIPK1A, RB1, SCGB2A1, S100A10, PRKCA, GNAS, MUC16, FAM171A1, PODXL, IFIT1, MXRA7, TOMM20, BAMBI, GFAP, OXA1L, TDO2, ZIC1, ENC1, WIF1, ASS1, ABCG2,
FXYD5, PCDH9, ISG15, TMOD1, ADM, PDE8B, C3, TPM2, VSIG4, KLF9, PRAME, TIMM22, SSR3, IFI44, GIMAP6, PLPPR4, LCP2, SLC2A5, RCBTB2, CHST11, RGS1, BAG3, OAS2, MPPED2, NPY,
PABPC4, CHST15, SIRT3, EYA2, HEY1, BAALC, SP100, GPM6A, SCPEP1, CAPN2, GSR, TARBP1, FGF9, CD14, CFI, HSPA8, SERPINB8, CP, ATP1A2, MX1, SCN3A, ATP2A2, H2AZ2, FAM3C, MAN1C1,
MSLN, AK5, PTDSS1, BCAT1, MYH10, PAMR1, UGT2B17, GOLM1, SAMHD1, POSTN, SLC26A2, SERPINA3, RARRES1, ANGPT1, LCN2, LRRN3, NSG2, MSX1, CDC42SE1, PCOLCE, COL9A2, GAD1, RNASET2, SUCLG2, UFC1,
CTSB, EVI2A, OSBPL3, AP1S2, STMN2, CYFIP1, CRIPT, QPRT, CTNNA2, MAP2K6, PLPPR1, MYOF, IFI6, NFAT5, PLAAT4, OMG, TOR1AIP1, NRGN, FGF1, DNAJC3, ZEB1, HLA-DQA1, SLN, POPDC3, DYNC1I1,
RDX, MUC4, SLPI, TRPS1, RCN2, SELL, SYNM, FAM30A, MAOB, MEIS1, IFITM2, NELL2, EMX2, FCGR2A, NID1, AQP4, LRP4, XIC, FKBP11, ARPP21, IFITM3, GAP43, CS, PLK1, DPH5,
NR1D2, DLEU1, TGFB1I1, NSA2, DLD, RAB40B, GRAMD2B, MLLT3, PROM1, PDP1, DTNA, CXCL8, ANGPT2, TPST2, NDP, CEMIP, IKBKE, LETMD1, GLIPR1, RGCC, KLHL21, ZNF395, EFHD1, SOX17, AK1,
SNAP25, WFDC2, GRIA2, ZC3HAV1, FKBP5, COX5A, LPAR6, SEC14L1, REEP1, HOXB2, EIF3E, ESRRG, WASL, GPHN, PCGF1, BID, IK, ZNF365, TPM4, TMEM255A, LGI1, CNN3, EDN3, RGS10, MTIF2,
DCUN1D4, CDK5R1, MYO5A, BCS1L, CHMP3, PPFIBP1, MAIP1, TAB2, ALDH3A1, CX3CR1, ECM1, CCNG1, CSGALNACT1, TFPI2, ZNF277, PMP2, ZNF106, UQCRC2, PLK2, FERRY3, ZBTB38, SUN1, IFRD1, SCN3B, BMPR2,
CDC42EP3, HSPA1A, HDAC9, REPIN1, SMAD5, NETO2, BRINP3, VLDLR, TRIP6, SPCS1, ITGA5, NEFM, CFHR4, MDM4, RNASE6, TNFRSF10B, FEZ2, GNA13, EIF3F, TAC1, ZFP36L2, MYT1L, SLC6A1, ARPP19, TRIB2

Decreased expression (248):
FABP4, NFKBIE, AZGP1, DHRS2, TLCD3A, BLTP2, LYZ, CCL19, GCH1, CPA3, IMPA2, SERPINB5, GATM, ADIRF, DNAJA3, TPSAB1, SELENOP, BIRC3, TFF3, RPS4Y1, COL14A1, RAB38, CEBPA, SPINT2, HPGD,
MGLL, ANXA3, KCNJ15, TNFAIP8, ID4, CLU, CYP4B1, KCNE4, ATP2A3, TFF1, QPCT, TGFBR3, TCIM, CILP, DNAJC12, CDH1, MS4A1, ACKR1, FGFR1, CDCA4, SLC39A6, CXCL9, TSPAN13, TMEM176B, HMGCS1,
FBP1, TBC1D9, PLAGL1, LTB, RNASE1, CRYBG1, GCA, SPINK5, RELB, KRT1, COL6A2, TNFAIP6, TBX3, DHCR24, TMEM45A, CYB5A, NFATC3, CDS1, CHRDL1, CYFIP2, ELN, CACNA2D2, DPT, FBLN5, BEX1,
GAREM1, TYMP, MAGED1, HOPX, DUSP5, TFPI, CLEC3B, PIM1, PHACTR2, RNF128, TIMP3, SYNGR2, RABAC1, PTPN13, TUFT1, TNS1, LOXL1, CCN3, BMP2, KAZN, GLS, RAB32, CRIP1, TOX3, SLC6A8,
COL4A3, SCUBE2, MTCL1, PLEK, DSC1, CHMP4A, PDGFRL, MPC2, PAWR, MFAP4, C7, SOWAHC, CKS2, OLFM4, G0S2, SULT1C2, LIMA1, IL32, AKR1C3, DIXDC1, SERPINB7, CSTA, GSTM3, FBLN1, FBLN2,
COMP, PDZK1IP1, CLIC2, AQP1, IL7R, SFRP1, CCP110, TMT1A, SIAH2, PRKCZ, NDN, PBX1, CLGN, DSG1, FGFR3, RAPSN, SQLE, SLC7A8, PEG10, MAPK13, LRRC1, FSTL1, PKP1, S100A14, GPX2,
GPX3, MAGED2, CXCL6, SPINK1, SLC16A6, SLC24A3, SERPINB9, NFE2L3, LBH, KIAA0930, TUBB2A, LSP1, CXADR, FXYD3, CD40, ALOX5, KIF2C, FBXW12, CISH, SCNN1A, KCNK3, TACSTD2, RYBP, ZNF91, CD36,
TSPAN8, MANSC1, PTGER4, SEPTIN10, CRCT1, PAX5, SLC44A4, LPAR1, HLA-DQB2, PLIN2, SDC4, FLNB, RAB21, PON3, PACSIN2, HMG20B, RGS12, LYPD3, COL4A5, P4HB, MCTP2, SCGN, TP63, MAP7, SLC27A2,
CD1C, TYRP1, PLA2G7, TNFAIP2, FCER1A, LTBP4, AP1M2, TLE2, RGS13, TIMM17B, F2RL1, PPP2R5E, AHNAK2, CLDN1, KHDRBS3, AGR2, ACTN1, GALNT6, RASSF2, SGCE, MMP2, WFDC1, ABHD6, NQO2, NDE1,
CXCL12, GPC3, CEP15, ELOVL4, COX17, MXRA5, FLNA, MYO6, HSD11B1, MYBL1, PPARG, DHCR7, GSTT1, LRP2, PLA2G4C, AMMECR1, FZD5, TTC39A, NSG1, FABP5, DYNC1H1, FBN1, LCK

Gene set: DHRS4
dehydrogenase/reductase (SDR family) member 4.  (NCBI Entrez Gene Database, 10901)
Link: https://ncbi.nlm.nih.gov/gene/10901
